Silenced gene: GRSF1
Species: Homo sapiens
Database: CM4AI KOLF21J CRISPRi Gene Perturbation Atlas, Harmonizome

Up-regulated genes (241):
TIGD3 CIDEA SLC25A5 MORN5 SLC25A19 FMNL2 TPO GALNT15 DPPA3 HHEX SLC31A2 FXN RPS28 SCN4A TTC36 PRSS33 GPX5 CNTFR AIFM1 NUTM2F MRRF ELFN1 TRIM77 DSPP MYLK2
THEM6 DDO RPL13A SLC25A53 HP HPX KCNK7 RPS11 KIAA0825 LRRC42 CALHM4 TOMM7 BCO2 CNR2 MS4A4E RUFY4 RNF130 SLC22A9 SLX1B TMEM132D GRIN3B GPR101 SNAI2 DUSP13B FBP1
SERTM2 THEM5 MT1G DOT1L LAT UCMA OVOL1 PRAP1 SGCG METTL3 RNASE9 NCKAP1 TRAM1 TMEM236 NIM1K ACRBP TMX1 SSR1 BEX4 ARMCX5-GPRASP2 CLIC5 DDX43 KCNK16 HPN RGS9
LST1 ZNF703 CREG2 MT2A FANCM RBM24 TRPC5OS S100G NPBWR1 GTSF1 ONECUT2 RDH16 NUDT19 LVRN TLR7 ACKR3 CLCNKB PIK3C2G ZGLP1 ALX1 SLC25A42 SLC35D3 CCM2L BMP3 CRYBA2
THPO GP1BA B4GALNT1 NOBOX IL25 PRELP MYO1A PDE11A CYP2A6 HAL C2CD4A HPSE MS4A4A PLAAT4 LY6L GK OLIG2 TBC1D10B HRG VN1R1 ARHGEF33 GSTT2B CEBPA DBP ODF2
SLC26A7 PAX6 GPRC5A ALOX5AP CST9 GAL3ST2 SLC50A1 TMEM238L SMIM38 EN1 CRTAC1 SERPINC1 PTK2B RAP2C SCRN3 FOXE3 LY6G6C PRRT1 CNGB1 LRRC45 NOMO1 EGR2 SLC38A3 ZNF441 UBA7
ORM1 PHF1 ZCCHC18 RHCE RPL23 CXorf65 ADGRE3 VAX2 ACSBG2 PAX2 FBXO39 PRB1 SOCS5 SLC30A10 GALP SLC30A9 SPMIP8 RIC8B PPP3CC PNLIPRP1 ANXA13 SLCO4C1 CHD6 PLPP4 PFDN6
PRR29 COL3A1 GNGT1 FAM90A12 LDOC1 ADCY6 OR2AG1 RGSL1 NOD2 TMEM190 OCSTAMP LYL1 ACSM5 ADAM29 TSPAN32 SERPINB12 VTI1B BHMT COL17A1 PDE6A H3-5 TGIF1 RFTN2 SFRP2 SLC39A4
MT1H PGM5 CYP26B1 SLC5A1 GRM6 TBXA2R ZNF738 PURG LGALS9C ALK ZNF496 HCRT SOX18 ITGB1BP2 UGP2 LAD1 MUSK ANKRD30A LILRB3 RASL11A IL2RB NUDT13 ATP13A2 C5orf46 GMPR
TLR6 MT1X SMIM1 KCNRG THBD NOXO1 POTEI PFKFB1 DNAJC5B COX4I2 ZNF98 TAS2R46 EIF5B PAX3 ABTB1 SLCO2B1
